Gene list: GABRB3 knockdown 96h A549
Species: Homo sapiens
Database: Enrichr library L1000 Kinase and GPCR Perturbations
Set type: genes differentially expressed after knockdown, knockout, mutation or overexpression of the named gene
Resource: https://clue.io/

Up-regulated or higher (300):
DLX4 CDC42BPB KIAA1614 PPIL6 LINC00260 PNLIPRP1 TPR SHISAL1 CACNA1C MPPED2 FBXW10B ATP5PB KIF26B TEX264 MAPK11 ANKRD34C SNTG2 ASIP LOC81691 SIGLEC8 C11orf21 SCRT1 HTR2C IFNA7 TAS2R14
TACR1 VWA7 CDH6 MMP25 ZNF862 EMX1 EPN1 OFD1 EXOC6B MAPK8IP1 SCN8A LENEP TUBB7P MLLT1 CLEC10A SMIM2 PPP2CB SMAD5-AS1 LFNG GPR162 AMN ZNF205-AS1 NF2 C9ORF38 LRRC47
SHC1 BAIAP2L2 CYRIB PLXNB2 TPT1P8 GH2 ERN1 ADAMTS7 MGAT1 MLXIPL MAPKAPK5-AS1 GTF2A2 SCGN RAX SUPT6H PRSS12 OTOR PLEKHG3 MAP2K7 NPRL3 SSTR3 MED12 GPR31 PCDHA10 SLC4A5
MGAT4C H2AC15 TARS2 PSMD5 PAWR LSS FAM215A USP49 IL18R1 NDOR1 IL2 CSH1 MRPS34 KDM4A CEP57 RMI1 POMC TLN1 ARHGEF15 TNPO3 CFI LPCAT3 EFNA2 SNRNP70 CXXC4
BMP2 ZNF484 SLC12A5 PDK2 PLEKHH3 PREX2 ATP8A1 DCAF1 DYRK1A MTG1 TAPT1 ANKRD13C-DT INTS12 TBC1D29P OR3A3 IL18RAP TAS2R7 VANGL1 MAT1A SUSD4 TRMT44 CCDC88C MYO9B SNX29 FHL3
FASN INVS CRHR2 CHRNE PPIP5K2 SERPINA3 PCDHB12 SYT1 NUPR1 NR2F6 HCFC1 PHF10 MASP2 PBLD FER CTRB2 CDC27 ELF4 MAPK4 MAP3K7 SLC2A11 HEMK1 NUP50 ANKRD49 RAD51B
ATP5ME TKFC PARD6B DOK3 NOL10 RFX1 H2BC15 MTSS2 IL16 NDUFAF4 ZNF81 DCAKD ATN1 PIN1P1 SAP30L HDGF USP27X PSME3IP1 CBX8 ZNF335 BMP10 POTEKP PDE7B NHERF2 IL3RA
ZNF518A TREH SPC25 MMP27 SLC26A1 MMP17 CSF3 TOP3B TTC38 TMEM70 CACNB2 ATP1A3 EXOC2 FBXO21 CCDC86 CTPS2 MRPS18A PGS1 AHSG TBX6 ZNF415 AP5S1 NFATC3 ANGEL2 HRH3
CDKL5 POLH BMX CD22 LINC00474 IST1 AKAP17A ALDOC GFOD2 GMPS COQ7 PPP2R3B STEEP1 TSHB ART4 C11ORF48 SNRPD2 PPP1R37 HPS6 CACNA1E LINC03124 CTNNA3 BMP3 PAMR1 GABARAPL2
ADAR MINK1 ALOX15 KLF11 BMP8B ETV2 ZMIZ1 IFNA6 HBEGF ADRA2B PAX1 DUX4L8 HOXB8 BET1 IGF2-AS AICDA ZFHX2 TMEM59L MGAT4B TEX41 FOXD3 RBBP9 SOX15 NAIP EEF1E1
IL18BP HLA-DRB4 MED25 LOC257152 NDUFB8 PHF14 SLC16A8 DEPDC5 TSPO2 CAPN10 NCALD RBMXL2 MAPK8 CPA1 ZNF606 COBLL1 NUDT7 MEG3 HSP90AB1 CSHL1 LOC100128640 SGCD PRDM10 RET HERC4
RNF32 PRKCG PRMT7 CRYBA1 C8orf44 ALDH1L1 PKNOX1 CCT6B EIF4G1 ZNF236 PRRC2A ATOSB CEP41 ASIC2 GHRHR TNFSF11 ZNF286A ABCD2 EGFR SLC12A6 BTK SYT12 MEFV CEP83 NLE1

Down-regulated or lower (300):
A4GALT, AARS1, ABCB9, ABI1, ACBD3, ACP5, ACRV1, ADAM17, ADAMTSL4, ADCY10, ADCYAP1R1, ADRB2, AKAP13, AKAP6, AMBRA1, AMOT, ANKS1A, ANKS1B, APH1B, API5, ARHGAP24, ARHGEF10L, ARMCX3, ASCC3, ATP1B1,
ATP5IF1, ATP6AP2, ATP6V0A2, BAGE, BBS7, BCL2, BHLHE40, BMPR1A, BMPR1B, BORA, BPNT2, BTN1A1, BTN3A2, BUD31, C1orf174, C2CD2L, CACNG5, CAMLG, CAMSAP1, CASKIN2, CASR, CAV3, CBLL1, CCDC28B, CCDC91,
CCL21, CCNL1, CCT2, CD177, CD68, CDC23, CDON, CEND1, CENPI, CGREF1, CHRNA2, CHRND, CLK3, CLN5, COQ8A, CORO2A, CRNN, CRY2, CRYBB2P1, CTF1, CTNS, CTSD, DBR1, DEXI, DHRS11,
DIS3, DPEP1, DRICH1, DUSP14, EDA2R, EIF2AK1, EIF4EBP2, ELMO2, EMC3, EMSY, ERBB3, ESS2, EVPL, EXOSC2, F12, FAHD2A, FEM1B, FGD6, FKBP15, FKRP, FOXO3, FPR3, GABPA, GALK2, GALR3,
GAPVD1, GCGR, GDF15, GLI1, GNAS, GOLGA8G, GOSR1, GP9, GPC4, GPR135, GPS1, GSN-AS1, GTF2F1, GTF2IRD1, HAUS5, HLA-DMA, HMGXB3, HNRNPUL2, HOXB3, HTR6, HUNK, IBA57, ID1, IGHG1, IGKV1D-8,
IL1RAPL2, IMP3, INO80D, IPO8, ITPKA, JADE2, KCNA3, KCND1, KDM3B, KIF1C, KLRD1, KMT2D, KPNA2, KRT32, KRT8, KSR1, LARP4, LCAT, LCT, LDHAL6B, LILRA1, LILRA4, LINC01711, LOC399491, LRCH4,
MAGEB4, MATN1, MBD1, MCM3, MLANA, MLEC, MPPED1, MRPL20, MSRB1, MTHFR, MYO1B, NADK, NEUROD4, NFE2L2, NGLY1, NIPA2, NKX2-8, NKX3-2, NOL4, NUP205, OCLM, OR7A17, OSGEPL1, OSM, OXA1L,
OXCT2, PAAF1, PAFAH2, PAIP1, PBXIP1, PGM1, PHF3, PHOX2A, PLCL2, PLEKHB2, PLSCR4, PML, POU6F1, PPP1R10, PRAMEF10, PRKACG, PRSS2, PSD, PSMC2, PTCH2, PTGDR, PTPRJ, RAPGEF2, RASSF4, RBM5,
RBMS3, RCN2, RECQL5, REM1, RER1, RGS6, RGSL1, RNF139, RNF216, RNF40, RPL10L, RPS13, RPS17, RPS2, RPS20, RPS28, RUBCN, SAP130, SCAMP2, SCG2, SEMA4F, SETD2, SH3GLB1, SIM1, SIRPB1,
SLC15A3, SLC22A14, SLC35E1, SLC9A3, SMAD4, SMAGP, SMG6, SMIM14, SNX11, SOS2, SPAG9, SPG21, SPG7, SPRR2C, SPTBN2, SPTLC2, SSH1, STK11, STX17, SUZ12, SYK, SYT2, TAOK2, TBC1D9B, TBX2,
TCP10L3, TFAP2C, TFPI2, TGFB1I1, TGFBR2, TJAP1, TM2D3, TMEM106C, TMEM242, TMPRSS2, TMPRSS5, TNP1, TOP3A, TOPBP1, TP53TG5, TPSG1, TRIM24, TRIP12, TRIP6, TRPV4, TSPAN1, TYW1, UBB, UBE2H, UCHL5,
UCP3, ULBP2, UNC45A, UNC5C, USP15, VGLL4, VSIG10, VSTM4, WIPF1, WNT6, WNT8B, WSCD1, YTHDC1, ZDHHC6, ZFP36L1, ZFR, ZNF177, ZNF239, ZNF280D, ZNF419, ZNF506, ZNF557, ZNF654, ZNF783, ZWINT
